Organism: Homo sapiens
Source: Enrichr library LINCS L1000 Chem Pert
Set type: genes differentially expressed after treatment with a drug or compound
Resource: https://clue.io/

Up-regulated or higher (61):
- SOX11 (SRY-box transcription factor 11)
- PPP1R14B (protein phosphatase 1 regulatory inhibitor subunit 14B)
- BMP10 (bone morphogenetic protein 10)
- POLR1HASP (POLR1H antisense, pseudogene)
- FAM153A (family with sequence similarity 153 member A)
- RAB11FIP2 (RAB11 family interacting protein 2)
- ZSCAN12 (zinc finger and SCAN domain containing 12)
- ABI2 (abl interactor 2)
- EDEM1 (ER degradation enhancing alpha-mannosidase like protein 1)
- ZNRF4 (zinc and ring finger 4)
- ZZZ3 (zinc finger ZZ-type containing 3)
- CLDN15 (claudin 15)
- HEBP1 (heme binding protein 1)
- ZNF93 (zinc finger protein 93)
- ZNF839 (zinc finger protein 839)
- PPARG (peroxisome proliferator activated receptor gamma)
- RREB1 (ras responsive element binding protein 1)
- NALF1 (NALCN channel auxiliary factor 1)
- ACAA2 (acetyl-CoA acyltransferase 2)
- FAM149B1 (family with sequence similarity 149 member B1)
- ZRSR2 (zinc finger CCCH-type, RNA binding motif and serine/arginine rich 2)
- TGM2 (transglutaminase 2)
- EDA2R (ectodysplasin A2 receptor)
- FKBP1A (FKBP prolyl isomerase 1A)
- C1orf35 (chromosome 1 open reading frame 35)
- RASGRF1 (Ras protein specific guanine nucleotide releasing factor 1)
- HLTF (helicase like transcription factor)
- CCNH (cyclin H)
- ATXN10 (ataxin 10)
- PHKB (phosphorylase kinase regulatory subunit beta)
- HLF (HLF transcription factor, PAR bZIP family member)
- CCHCR1 (coiled-coil alpha-helical rod protein 1)
- ECEL1 (endothelin converting enzyme like 1)
- ARHGAP25 (Rho GTPase activating protein 25)
- ARL2BP (ARF like GTPase 2 binding protein)
- ZZEF1 (zinc finger ZZ-type and EF-hand domain containing 1)
- SLC14A2 (solute carrier family 14 member 2)
- NPEPL1 (aminopeptidase like 1)
- TM4SF1 (transmembrane 4 L six family member 1)
- ZP2 (zona pellucida glycoprotein 2)
- CPN2 (carboxypeptidase N subunit 2)
- ADAM12 (ADAM metallopeptidase domain 12)
- ATRAID (all-trans retinoic acid induced differentiation factor)
- XBP1 (X-box binding protein 1)
- ZPBP (zona pellucida binding protein)
- BMP7 (bone morphogenetic protein 7)
- CPNE6 (copine 6)
- LINC00574 (long independently transcribed non-coding RNA 574)
- COPZ1 (coat protein complex I subunit zeta 1)
- LDB3 (LIM domain binding 3)
- CYP51A1 (cytochrome P450 family 51 subfamily A member 1)
- ZSCAN16 (zinc finger and SCAN domain containing 16)
- SH3BP5 (SH3 domain binding protein 5)
- NPC1 (NPC intracellular cholesterol transporter 1)
- AP1M2 (adaptor related protein complex 1 subunit mu 2)
- ZNHIT1 (zinc finger HIT-type containing 1)
- TRIB3 (tribbles pseudokinase 3)
- GUCY1A1 (guanylate cyclase 1 soluble subunit alpha 1)
- ZNF84 (zinc finger protein 84)
- REEP4 (receptor accessory protein 4)
- ZYX (zyxin)

Down-regulated or lower (68):
- CD68 (CD68 molecule)
- CRY2 (cryptochrome circadian regulator 2)
- CSGALNACT2 (chondroitin sulfate N-acetylgalactosaminyltransferase 2)
- ADAMTS7 (ADAM metallopeptidase with thrombospondin type 1 motif 7)
- CASKIN2 (CASK interacting protein 2)
- GNA11 (G protein subunit alpha 11)
- GIPC1 (GIPC PDZ domain containing family member 1)
- GRB14 (growth factor receptor bound protein 14)
- ZNF862 (zinc finger protein 862)
- TMEM97 (transmembrane protein 97)
- ACTB (actin beta)
- CCDC144A (coiled-coil domain containing 144A)
- ERGIC3 (ERGIC and golgi 3)
- B3GALT1 (beta-1,3-galactosyltransferase 1)
- ARTN (artemin)
- FLJ42627 (uncharacterized LOC645644)
- ACTL7A (actin like 7A)
- TM9SF3 (transmembrane 9 superfamily member 3)
- DUSP3 (dual specificity phosphatase 3)
- GFPT1 (glutamine--fructose-6-phosphate transaminase 1)
- IQGAP1 (IQ motif containing GTPase activating protein 1)
- BNC2 (basonuclin zinc finger protein 2)
- BTN2A2 (butyrophilin subfamily 2 member A2)
- EDA (ectodysplasin A)
- ALDH6A1 (aldehyde dehydrogenase 6 family member A1)
- LSR (lipolysis stimulated lipoprotein receptor)
- ASCL1 (achaete-scute family bHLH transcription factor 1)
- ADH5 (alcohol dehydrogenase 5 (class III), chi polypeptide)
- HNRNPH2 (heterogeneous nuclear ribonucleoprotein H2)
- TDRD3 (tudor domain containing 3)
- CD81 (CD81 molecule)
- TSR3 (TSR3 ribosome maturation factor)
- MELK (maternal embryonic leucine zipper kinase)
- FUBP1 (far upstream element binding protein 1)
- CALU (calumenin)
- CLN3 (CLN3 lysosomal/endosomal transmembrane protein, battenin)
- SHB (SH2 domain containing adaptor protein B)
- SYPL1 (synaptophysin like 1)
- TMEM267 (transmembrane protein 267)
- AAK1 (AP2 associated kinase 1)
- IDH3G (isocitrate dehydrogenase (NAD(+)) 3 non-catalytic subunit gamma)
- IGHA1 (immunoglobulin heavy constant alpha 1)
- FGFR1 (fibroblast growth factor receptor 1)
- CD93 (CD93 molecule)
- KRT84 (keratin 84)
- GNG5 (G protein subunit gamma 5)
- PROS1 (protein S)
- EP300 (EP300 lysine acetyltransferase)
- PLS1 (plastin 1)
- DYNC1LI2 (dynein cytoplasmic 1 light intermediate chain 2)
- HLA-DQB1 (major histocompatibility complex, class II, DQ beta 1)
- STX1A (syntaxin 1A)
- CALY (calcyon neuron specific vesicular protein)
- IPO7 (importin 7)
- DNTTIP2 (deoxynucleotidyltransferase terminal interacting protein 2)
- FMO2 (flavin containing dimethylaniline monoxygenase 2)
- BRCA2 (BRCA2 DNA repair associated)
- DCK (deoxycytidine kinase)
- MYL9 (myosin light chain 9)
- RAB27A (RAB27A, member RAS oncogene family)
- APEH (acylaminoacyl-peptide hydrolase)
- VCL (vinculin)
- CRTC3 (CREB regulated transcription coactivator 3)
- NPR2 (natriuretic peptide receptor 2)
- CES3 (carboxylesterase 3)
- PTPRC (protein tyrosine phosphatase receptor type C)
- ATP2A3 (ATPase sarcoplasmic/endoplasmic reticulum Ca2+ transporting 3)
- IGFBP1 (insulin like growth factor binding protein 1)

Set: CPC011 A549 24H-flubendazole-10.0
